Gene list: CRCGN016_MCF10A.WT.HP_24H:H09
Species: Homo sapiens
Database: Harmonizome dataset Carcinogenome Chemical Perturbation Carcinogenicity Signatures
Description: 3,3',5,5'-tetrabromobisphenol a 11.22 um perturbation at 24 h in MCF10A.WT.HP (Carcinogenome)
Set type: small molecule perturbation
Association: gene-small molecule perturbation associations by differential expression of gene following small molecule perturbation
Measurement: gene expression by L1000 assay

Increased expression (19):
ADAM10, DHRS2, AGR2, PPARG, ACAA1, C2CD2, SNAP25, KLHL9, OLFML2B, EDEM1, STMN2, LIPC, ZEB2, NMD3, ETNPPL, HBA1, HOXA5, GNAI1, RAC2

Decreased expression (23):
- SGK1 (serum/glucocorticoid regulated kinase 1)
- BAD (BCL2 associated agonist of cell death)
- PSMB8 (proteasome 20S subunit beta 8)
- FBXO21 (F-box protein 21)
- DYNLT3 (dynein light chain Tctex-type 3)
- SLC7A5 (solute carrier family 7 member 5)
- RPIA (ribose 5-phosphate isomerase A)
- MS4A4A (membrane spanning 4-domains A4A)
- PELI1 (pellino E3 ubiquitin protein ligase 1)
- TENT4A (terminal nucleotidyltransferase 4A)
- MYH2 (myosin heavy chain 2)
- CCDC181 (coiled-coil domain containing 181)
- SLC15A3 (solute carrier family 15 member 3)
- STX11 (syntaxin 11)
- MTCH1 (mitochondrial carrier 1)
- MEP1A (meprin A subunit alpha)
- RBM34 (RNA binding motif protein 34)
- LTBP4 (latent transforming growth factor beta binding protein 4)
- DNAJC4 (DnaJ heat shock protein family (Hsp40) member C4)
- NHERF2 (NHERF family PDZ scaffold protein 2)
- FZD10 (frizzled class receptor 10)
- OSBPL11 (oxysterol binding protein like 11)
- ATP1B4 (ATPase Na+/K+ transporting family member beta 4)
